Organism: Homo sapiens
Source: Harmonizome dataset LINCS L1000 CMAP Signatures of Differentially Expressed Genes for Small Molecules
Set type: small molecule perturbation
Association: gene-small molecule associations by differential expression of gene following small molecule perturbation
Measurement: gene expression by L1000 assay

Increased expression (36):
DDX3Y, CBS, SELENOP, NQO1, APOD, COMP, ATP1A2, IL1R1, RBP4, GOLGA8A, ALDH2, CFD, TNS1, IDH2, CLU, 1060P11.3, SCNN1A, TPD52L1, EPHX1, AURKA, TMT1A, PHYH, UCP2, PIR, ALDH1A1,
RPS4Y1, GLUL, SFN, RAMP1, AZGP1, KDM5D, TNFSF13, CPD, ADIRF, PRSS21, ALOX5

Decreased expression (47):
- ADM (adrenomedullin)
- AIM2 (absent in melanoma 2)
- CA1 (carbonic anhydrase 1)
- CA2 (carbonic anhydrase 2)
- CCDC47 (coiled-coil domain containing 47)
- CCT2 (chaperonin containing TCP1 subunit 2)
- CNDP2 (carnosine dipeptidase 2)
- DUSP6 (dual specificity phosphatase 6)
- EAF2 (ELL associated factor 2)
- EGR1 (early growth response 1)
- ENC1 (ectodermal-neural cortex 1)
- EXT1 (exostosin glycosyltransferase 1)
- FN1 (fibronectin 1)
- G3BP1 (G3BP stress granule assembly factor 1)
- GADD45B (growth arrest and DNA damage inducible beta)
- GATA3 (GATA binding protein 3)
- GRWD1 (glutamate rich WD repeat containing 1)
- HSPA8 (heat shock protein family A (Hsp70) member 8)
- IDS (iduronate 2-sulfatase)
- IER2 (immediate early response 2)
- KRT6B (keratin 6B)
- LOC100505650
- MACF1 (microtubule actin crosslinking factor 1)
- MAFF (MAF bZIP transcription factor F)
- PLAT (plasminogen activator, tissue type)
- PLK2 (polo like kinase 2)
- PON3 (paraoxonase 3)
- PRKCA (protein kinase C alpha)
- RND3 (Rho family GTPase 3)
- RNF128 (ring finger protein 128)
- RRAS2 (RAS related 2)
- RRP12 (ribosomal RNA processing 12 homolog)
- SDC1 (syndecan 1)
- SMURF2 (SMAD specific E3 ubiquitin protein ligase 2)
- SOX9 (SRY-box transcription factor 9)
- SPARC (secreted protein acidic and cysteine rich)
- SPINK1 (serine peptidase inhibitor Kazal type 1)
- SPRY2 (sprouty RTK signaling antagonist 2)
- TLCD3A (TLC domain containing 3A)
- TLK2 (tousled like kinase 2)
- TMEM45A (transmembrane protein 45A)
- TRAPPC3 (trafficking protein particle complex subunit 3)
- TRIB2 (tribbles pseudokinase 2)
- TUBB2A (tubulin beta 2A class IIa)
- UBE2J1 (ubiquitin conjugating enzyme E2 J1)
- XIST (X inactive specific transcript)
- XPO7 (exportin 7)

Set: BRD-K59369769_N-(4-(4-(3-methyl-1H-pyrazol-5-ylamino)-6-(4-methylpiperazin-1-yl)pyrimidin-2-ylthio)phenyl)cyclopropanecarboxamide VX-680_A375_6.0_h_10.0_um
